# CRCGN011_HEPG2_24H:G15

Organism: Homo sapiens
Source: Harmonizome dataset Carcinogenome Chemical Perturbation Carcinogenicity Signatures
Set type: small molecule perturbation
Association: gene-small molecule perturbation associations by differential expression of gene following small molecule perturbation
Measurement: gene expression by L1000 assay

withaferin-a 5.0 um perturbation at 24 h in HEPG2 (Carcinogenome)

Increased expression (1000):
HSPA1A, FOSL1, LCN2, HMOX1, ABHD4, KLHL21, ETS1, TIPARP, TXNRD1, DDIT4, GADD45A, ALAS1, CEBPD, CNPY3, TIMP2, P4HTM, DNAJB1, ANKRD10, KITLG, FOS, FOXO3, STK10, TSC22D3, FRS2, UBE2L6,
DNMT3A, HERPUD1, SOCS2, NCK2, ST3GAL5, HSPB1, RELB, EDN1, FAIM, TSPYL2, TES, HSPA1B, ARL4C, GFPT1, NMU, TUFT1, EED, MACO1, DHDDS, ARHGAP25, TRIB1, PPP1R13B, CSK, MCOLN1, RNMT,
TXNL4B, H2BC21, SOX2, ZFP36, EGR1, MAD2L1BP, PMAIP1, KDM3A, LYN, HABP2, YPEL5, HSPA6, ZW10, GPR87, SMNDC1, ARC, FUT1, CDPF1, GFOD1, CAPN1, NOTCH1, TEX10, PIK3CA, NUP58, P4HA2,
TENT4A, TERF2IP, IFNAR1, PDE6A, DNAJB2, MAFF, TBCC, GTPBP2, HEBP1, CAB39L, YIPF3, SLC27A3, H2BC6, PTK2, CHAC1, BZW2, GPATCH2L, MAP7, WNT6, TTC21B, POLR1D, KCTD5, IL10RA, NTRK1, FBXL12,
POU6F2, TRIB3, LRRC8E, TEF, GJD3, MTCH1, ZNF34, PKD2L2, PSG5, IER5, FCRLB, ADRA1B, ANGPT4, FGF23, TULP1, BAMBI, TH, MAST2, TP73, FGF22, MEIS2, ZNF154, RAI14, RND3, GPATCH8,
CCL2, FFAR3, KIRREL1, GADD45B, RCVRN, SMIM29, LMO1, CYP11B1, IFRD1, PTK2B, LOC128125814, S1PR5, OXR1, BRSK2, SCRT1, PERP, ATF3, AANAT, UCP1, OPRD1, PI4K2A, SERPINB2, TESK1, GALR2, OSER1,
RDH16, LMTK2, WNT11, H1-5, RMC1, HIC1, EPB41L4A, IL1B, TACR3, FZD1, PEA15, CAPN11, GSTA3, VENTX, TJAP1, MSRA, RPGRIP1, NHERF2, SMPDL3B, GJA9, PITPNM3, VGLL1, ANKRD12, SLC6A9, GCNT4,
COLEC10, MAGIX, SKIL, NXPH4, ZNG1A, ID2, PRLH, PLA2G4A, FBXO24, GJA5, FGFBP1, STEEP1, PRRG4, ATP11B, TAS2R10, COBLL1, PRAMEF13, H2BC12, GSTA1, PLEKHH3, TUT7, HSD3B2, PPP1R15A, CLDN14, NR1H2,
KHDC4, SOWAHC, HOXB8, KLRG1, LRRK1, SNX7, FSCN2, SERINC1, SH3BP5, ESR2, KDR, SLC9A3, SP140, OMP, USH2A, CYB561, IFNA1, GNAI1, FOXD3, FCMR, DERL1, PPP2R5E, PELI1, FGFR2, HTR1A,
C2CD3, BNC1, HPSE, BEST2, PPP1R2C, MCHR1, ETV3, MEAK7, KRT5, CHRM2, MC5R, CAMK1D, GNAT1, COL11A1, PRMT8, NPBWR2, ARHGAP45, PHF1, WNT3, FOXD1, P2RY4, KLK5, ALKBH1, GRIK4, GPR50,
PPARG, GPR176, TBX5, GRIA1, KHDRBS2, CHD6, ICAM5, USP36, NEUROG2, AIPL1, MSH4, KCNE1, NFATC4, DIPK1A, ATP6V0B, CNPY3-GNMT, MXI1, CARMIL1, IFNW1, ADAP2, JMJD6, ANO2, NTN1, PLA2G2F, SLC1A3,
PAPOLB, HSFX2, LBX1, IGSF3, NPHP1, EDEM1, GSTZ1, GHR, LRTM1, CRX, CYP4B1, LMX1B, PDE6H, RBFOX2, EFNA2, SYT13, INSM1, PTCD2, KCNA2, SARAF, CLTB, PHKA1, LTB, PLSCR3, ABI1,
PTPRC, OCLN, GPR18, APOL5, NCOA3, DCAF1, BUB1B, PDE6B, H2BC14, H2BC17, CDK5R1, ARPC2, SAMD4B, MTHFD2, ANKS1B, PHACTR2, KDM6B, FNDC11, CYSLTR1, NGRN, CCNT1, HSPBAP1, MTNR1B, RIPK1, SULT1E1,
CPSF4, CEP192, IRGC, CCDC28A, TMEM40, TEX13A, FAABTP, CDKL5, ATP6V1D, CCNK, PCDHGA11, XCR1, NTF3, NME8, CTSD, ZNF440, CRCP, F11R, PCDHA9, GPR161, TMEM41B, FOXB1, AKAP13, TULP2, IL37,
TREML2, PLPP6, FZD8, DNAAF8, GNAT2, TSSK2, CRABP2, DUSP8, CAMTA1, MC3R, SPINT1, BACH2, MUC1, DOCK5, KLRB1, GUCY2F, GUCY2D, CENPQ, SCN8A, OVOL1, JPH2, HDAC5, OPN1SW, TRHR, RUBCN,
PRPF38B, GPC1, DUSP2, SLC20A2, SERTAD2, GJB5, ZNF165, NRDE2, PLEKHA2, ADCYAP1, CNGA1, CIRSR, UBR2, ST7L, MEST, PTPN1, PLA2G2E, LINC02854, GSC2, ZNF221, SPIB, GIPR, ESRP1, BRS3, DENND2A,
SRF, EXOC6B, PTPRK, ZNF394, CNGA3, NOPCHAP1, CABP2, HINFP, ANP32D, FICD, GSG1, RAB25, CRYGA, CACNA1F, KCNA1, SLC1A7, ITFG1, JHY, ETV2, PRKG1, MYH15, FBXW10B, MS4A2, FGF18, KCNMB4,
CLK3, HECA, ZNF81, NTN3, ATOH1, SPIN2A, MAP3K14, HSP90AB1, TMEM223, P2RX2, ADCY10, MAP1LC3B, SPAM1, CERT1, ARMCX5-GPRASP2, MMAB, FOXL1, KCNQ4, ADAM29, NUAK2, NPY4R2, KCNJ5, EEF1AKMT4-ECE2, SUPV3L1, MECP2,
KIF5C, AQP8, BLK, TNFRSF10D, LPA, SOX14, PDZD7, NKAIN1, UTS2, RBM8A, H2AP, FGF8, DLX4, DNAI4, SPATA1, LRRTM2, EZR, GHRH, PAX4, RUNX1, MCOLN3, CLCN4, GPR25, KCNH6, SHH,
CTNNAL1, RHEX, PSG6, MS4A12, SQSTM1, CHRFAM7A, RNF17, H1-1, DCC, WLS, IL22, CASS4, DGKQ, PAX3, NR5A1, CACNA2D1, GPR12, RSRC2, DNAJC28, HSF1, OR10H2, FAM53C, GPRC5D, BMP7, IL5RA,
SPSB3, GPR173, ADM, SLC4A5, TBXA2R, AP4E1, KRTAP2-3, PAGE1, AMOTL2, PCDHA6, KRT34, PMM2, USP29, KLHL24, IL18, VAV2, MBTD1, SLC18A2, UBQLN2, PPWD1, RNF139, OTUD7B, HTR3B, HCN4, MGAM2,
IMPG1, CIAO3, LOC124906280, HSD17B6, S100A14, SIGLEC6, SEMA3E, INSL6, TMEM204, TBR1, SPMAP2, LAD1, ST8SIA2, LGI2, H3-4, TEX14, GLT8D2, A4GNT, IPO13, MTRF1L, HCRTR1, ERC2, ZNF442, CAMSAP2, SPICE1,
PSORS1C1, DSG3, MAGEC3, MRLN, PDE6C, ZNF407, B3GALT5, TRPC6, GRIN2A, HIVEP1, NEUROG1, GCC1, DOT1L, GALR1, BICRAL, ACR, AXL, PCDHA2, AGTR2, CNTN5, GNRHR, MLNR, NHLH2, CD83, ASIC4,
MSX2, CACNG2, EMP1, CRYBG2, BRD2, KIR3DL1, ZNF771, DUSP21, BLNK, KCNC4, CALML3, CDC5L, CSDC2, H3-3B, AMOT, ADGB, ERVMER34-1, MYO1B, NT5DC3, RGCC, TEX12, FAAP20, OR10H3, TSC22D2, MARK1,
FEZF2, PHEX, GABRQ, GPER1, ANXA8L1, KIAA0040, PRDM9, NDEL1, RAB40A, TMSB15B, PLEKHG6, PLEKHA8, ACTL8, HSPD1, OR2C1, PRH1-TAS2R14, HOXD3, MYLK, UBQLN3, NDFIP1, SLC6A16, PDE7B, SLC16A2, ROBO3, GHSR,
ZNF235, PPIL6, IER3, ADAMTS8, ELOA2, LRIT1, RAB21, ANKRD37, CALHM2, CALB2, EXPH5, KCNB2, POU1F1, YME1L1, GNB3, GLRA3, ALOXE3, ZNF354A, HTR1D, CCDC33, NOL3, ZNF80, HOXA2, EPYC, QRICH1,
DYNLT1, PNOC, PTPN21, PRR15L, GDI1, FJX1, NNAT, CHRNA6, PTTG2, HAND2, ZNF362, SUCO, KIF26B, KLF11, MPL, ATXN3L, OR7A10, PCDH12, ZRSR2, OR1A2, MC4R, CDKL1, PRKRA, TTC22, ATP2B3,
ZNF780B, TBCEL, TNP2, ZNF674, PTPRS, RBM41, ARHGAP28, TAS2R4, PHTF1, ZFTA, PRND, OR11A1, SLC10A3, LRCH1, IRF6, TRAPPC6A, POU4F2, ZNF234, TSSK1B, H2BC15, FCN2, NEUROG3, EGR4, CSRNP3, CABP5,
DCUN1D2, KCND1, RXFP3, ADRA1A, EPN3, PPARGC1B, B3GALT4, THRB, LGALS12, CYP4F11, PAX7, BDKRB1, PDLIM1, THAP9, DBH, PLEKHA1, TSBP1, CHRNB4, TRNAU1AP, OR2F2, RYBP, NPVF, ZNF395, ZPBP, GNLY,
IL2, PRAMEF10, RIC3, EMSY, FCN3, PFKFB3, H2BC3, GNGT1, UFM1, STRN, FBXW11, CSNK1E, SOX21, TRPC5, CREB3L2, OTOR, CYP21A2, SLC7A4, GNRH1, PSG2, KDM5A, TLL1, ADIPOR1, ADRB1, ZNF750,
MLLT1, MBNL2, BCL2L11, ELL, ZNF254, PARP11, NMBR, TMEM265, COTL1, HRK, SAYSD1, USPL1, SCAPER, KCNK5, CRHR2, ANGPTL2, JCAD, NMRK1, H1-4, ZNF391, WHR1, RSF1, PLK3, SENP5, ZNF549,
DRD3, EDN2, KISS1, TAS2R13, CNNM4, ALK, SFT2D2, R3HCC1L, CHRND, PRKCE, TYROBP, TEAD3, POU3F1, RASA2, TCP11L1, HCRT, TMEM45A, ZSCAN9, OLFML3, OVOL3, BTG1, MTMR10, MFAP2, PTPRF, AIFM2,
DIS3, PMFBP1, WNT7B, CLCN6, SOX1, DSTYK, RAD51B, CCDC144A, UCN, TCEANC2, PCDHGA1, TSHZ2, SLC35F5, DUSP11, KCNQ2, POU3F3, PLGLB2, FGF5, GZMM, RFPL1, GRM2, ST14, NOVA2, RNF115, RGS16,
TANC2, BMP3, RBM22, NR2E3, RASA4B, GLRA1, PODNL1, DMRT1, OGA, HIGD1B, SYNE1, NXPE4, NR4A3, SPO11, PCDH7, FAM135A, FETUB, KRT86, UVRAG, XPNPEP3, SRP19, NPAP1, LUZP4, POLR3C, WDR55,
CYTH3, TULP3, TMEM143, RALA, PTGS2, PRKN, ZNF214, CSNK1G1, SUSD4, NVL, MC2R, INSRR, AP3B2, COL2A1, FMO3, BMP15, KMT2D, IL3, PLXDC1, MOCS1, FOXE3, ADAMTS13, RNF32, FEM1C, LCOR,
S1PR2, MORC3, IFNA5, STX4, RNF25, HBP1, CYLC2, POU4F3, ACTL7A, LRP12, PCDH17, TFAP2A, VEZT, AGBL3, JOSD1, CACNA1C, BLCAP, CUZD1, SPATA6L, TAS2R7, ODAD2, PI3, KCNK3, DOCK3, NAGK,
GRIK3, TOP6BL, ABLIM3, SNIP1, EN1, C5, GCM2, INHA, TCP11, TRIM16, GK2, OR3A2, GPX5, EXT1, AGRP, GYS2, FSHR, CYTH1, PPP1R37, CA4, HESX1, SH3PXD2A, GRK4, OR2J2, NKX3-2,
RIPK4, SMURF1, SRP14, MMP11, RBMS1, TTC1, OLFML2A, UPK2, FDX1, INPP5K, KIAA0408, SARM1, AFF4, FASLG, HSPB3, SEZ6L, PDHA2, LY9, ARHGEF38, HIVEP2, ACVR2A, DNAAF3, MYBPH, GBX2, WASHC5,
CXCR5, TAAR2, ANXA3, DCAF4, KLHDC3, PRRG3, CMKLR2, LAMB4, TAPT1, ADAM19, CRISP2, SCN10A, CFAP46, BRDT, KCNA10, CRYBA1, OCM2, LGALS13, MEF2B, HHLA2, PBOV1, BMP10, TP53BP2, ENDOU, FAM13B,
SCGB2A1, SLC2A4, LRRN2, ZFAND5, TRIM2, STX5, FRK, DGKE, NRL, PIAS1, SEMA6D, ASCL2, KLHDC8A, GRIK1, SH3TC2, HSPA1L, PARP6, HAT1, RASGRF1, MOCOS, CDKL3, CD6, ELL3, CPLX3, SSTR1

Decreased expression (590):
DNM1L, TIMM9, IARS2, RPS4Y1, CDC20, ETFB, SKIC2, INTS3, NUP85, CCNA2, PGM1, MRPS16, CNDP2, SCAND1, THAP11, PLK1, SUV39H1, TARBP1, PCK2, LSM6, PCCB, CEBPA, LDHD, B4GAT1, DDB2,
POLE2, COG7, UBE3C, TOP2A, MRPL12, PLEKHJ1, ADO, NNT, STUB1, GALE, PROS1, BDH1, GLOD4, DCK, CHMP6, CDK4, MRPS2, C2CD5, CD320, TRAP1, GAA, DDX3Y, PPP2R3C, STAMBP, CCNB1,
ISOC1, TM9SF3, TCTN1, GOLT1B, SACM1L, HDAC2, PLOD3, INTS13, ABL1, PUF60, ABCB6, RPIA, PSMG1, STOML2, ASCC3, LOC124907782, POLR2I, PSME2, KDM5D, DAG1, MAD2L1, BMP4, GRWD1, YARS2, LBR,
TIMM13, SLC25A13, PARP1, BLVRA, MED24, PDF, DLGAP5, MELK, UROS, SLC2A6, FKBP3, ECHS1, ABCE1, PCNA, POLD4, PNKP, CD58, AKR7A2, ACAA1, PSME1, STK25, PHB1, ATP5MC1, RTCB, AKAP8,
PGAM4, SCCPDH, ANXA7, HMG20B, NFIL3, KLHDC2, PSMB8, CRYZ, HSD17B11, MACF1, GET1, TMED10, CST3, ZDHHC6, CDK1, HEATR1, SUCLA2, MSL1, EIF1AY, RUVBL1, RTRAF, NUDCD3, POLR2F, TCEAL1, NENF,
COG2, ITGAE, NIPSNAP1, DECR1, CRTAP, SLC27A5, DCTD, HSD17B10, SAMM50, UBE2C, PCBD1, MVP, ACADVL, CARM1, YTHDF1, TRIAP1, NUP62, EPB41L2, ATP5F1D, ATIC, RAP1GAP, CDC25B, PFAS, PSRC1, CDKN3,
TM7SF3, TSNAX, KIF14, RRP12, FRG1, SERPINE1, DDX54, MMS19, CGRRF1, TMX1, GEMIN2, MRPL19, ALG6, PEBP1, TMEM33, MYCBP, RPL36AL, KANSL1, CHPT1, SLC30A9, GCSH, ZNF443, DPH2, AFG3L2, RACGAP1,
PAXIP1, PIP4K2B, NELFB, HEATR3, ECSIT, TUFM, LAGE3, ELAC2, DMAC2L, MAP3K4, NABP2, PMPCA, SLC9B2, PM20D1, GNA11, MRPS7, BAHCC1, PTPN6, CAPRIN2, TRIM28, TARBP2, GTPBP6, MGST2, DNAAF2, TRAPPC3,
IPO4, ATP7B, HDAC1, CHMP4B, AGA, FDFT1, IDE, GMFB, TRPC4AP, PLIN3, ASF1B, NDUFA3, CNPY2, ITGB1BP1, MNAT1, WDR18, NEDD8, CTDSP1, RABGGTA, METTL9, ASPSCR1, LOC124907090, SPG7, MRPS35, MTCH2,
YKT6, LSM2, PEPD, COA3, DAZAP1, GTF3C1, WDR12, KEAP1, LRRC47, TMEM177, ADSL, RWDD3, SDHB, DHRS4, PTBP1, CD151, NME4, PECR, ZNF580, GFUS, ERI2, CNIH1, CCDC86, RPS6KC1, AURKA,
G3BP1, CDKN1B, TXLNA, CHST2, ACTR1B, BST2, MTHFD1, TTC27, SLC37A4, PDSS1, BTBD2, PUS1, DHX29, CRYL1, ERBB2, SKIC8, COG4, SPTAN1, PARP2, TSPAN14, STAT1, MIS18A, NDC1, SLIRP, XPNPEP1,
PON2, ITGB5, PCM1, PDCD6IP, BLMH, NEMF, AKAP11, APOO, DOLK, STMN1, PDIA5, UBE2M, HADH, SMARCA4, SLC5A6, MTG1, GTPBP8, SARS2, UQCR10, ERAL1, FBXL4, SLC25A11, MAP2K2, AGMAT, HSPBP1,
ANAPC15, PHKB, ZNF226, TPX2, HIF1A, SSR1, MRPL35, CGREF1, MDN1, SPATA20, ITGA7, MYL6B, PAFAH1B3, AGPS, GATB, RECQL, NCLN, NUDT18, TFDP1, EDC4, SUOX, NUP37, NPR2, FASTKD3, PSMB6,
GAMT, POLR3K, NAE1, SLC38A6, ISOC2, ECT2, EIF3B, SELENOF, OXSM, TCEAL4, TRIP13, PRSS2, TBC1D16, TCTA, DYNLRB1, SNX6, PRPF39, WDR77, DCXR, DHRS11, IFRD2, MRPL58, ENDOG, NDUFB7, USP22,
HPD, POLR2L, NFS1, ERCC1, URM1, MPST, IMPDH2, DHRS7, FAH, KPTN, SOAT2, TIA1, ENTPD6, MINDY1, RPS27L, RFK, PSMD3, NDUFAF4, SEC23A, ZNF282, TFB1M, TOMM22, MRS2, LRIG1, LYSET,
AHCY, NDUFS7, NIT2, ELAVL1, RDH11, GIN1, NEK4, PPIH, CCNB2, POLDIP2, ITGB3BP, POLA2, PES1, GPX4, HLA-DRB4, BRD3, SF3A1, PARG, LANCL1, SEPTIN8, MYDGF, KYAT3, CRLF1, UTP20, UQCRC1,
CPED1, EMC9, ACP6, KIF4A, PPA2, SLC25A46, ZNF134, SCRN1, DHRS1, XAF1, RPS12, ANKRD27, UQCRC2, RDH14, HSD17B12, ETNK1, CMC2, BLTP2, RPS29, ZMPSTE24, EIF4E, SF3A2, SLC25A10, TSEN2, MYO18A,
FARSA, POLR3E, GALNT2, ICAM2, MRPS27, PYGB, NUDT6, GK, ICMT, BTBD3, COMMD8, MED28, RELN, NUBPL, PWP1, GPN3, CPPED1, SIGMAR1, ASPM, SNF8, RRP1B, TRMT61B, HS2ST1, GLB1, NCAPH,
SYNGR3, SRSF9, MRPL23, TMEM147, DDTL, CNIH3, RBBP4, ALDH18A1, ZMYM3, PRNP, ITPR1, VKORC1, ZNF606, NPM3, DYNC1H1, TYK2, DHX30, ENOSF1, POP5, FAM216A, NANOS3, RPS15A, WDR6, DYNLT3, RHOT1,
EEF1E1, PRMT1, ERBB3, CENPN, CCT6A, SLC25A40, ZNF83, WDR43, SHCBP1, OXA1L, HDAC4, BIRC5, ZWINT, TKFC, TMEM135, TRAPPC8, C1QBP, TTC28, SHPK, RCN1, GCN1, HAUS4, EMC6, STX16, RANGRF,
GINS1, DENND10, LTF, MRTFB, GPS1, COX11, FPGS, KIF20B, CERS1, ATP6AP2, ITPA, CHI3L2, ARL6IP4, RUVBL2, ACY1, PISD, ICAM1, DENR, FBXO5, NCOA6, LPGAT1, LARS2, BCKDHB, ADAM10, SDHAF3,
LYPLA1, XYLT2, SNRPF, KIF15, RPH3AL, SACS, ZMYM4, CASC3, MSRB1, DDX10, CIAPIN1, ACO1, ZDHHC24, SUPT16H, ACOT9, LSM7, CLEC11A, SLC22A3, ACOD1, SNRPE, ANAPC5, ZNF274, IPCEF1, KIF2C, SPAG7,
THTPA, NOC4L, SNRPA, RETSAT, KIF11, TPCN1, SMAD2, GCFC2, NDP, CDK6, PIH1D1, SNX17, NARS1, EXTL2, SNAPC1, CHAF1A, PRPF8, CKAP5, CHSY1, XPO1, MRPL11, GAS7, MED21, MLEC, LCMT1,
WDR7, FRAT2, ALDH2, CXCL5, CTDNEP1, PIGN, RBM28, ANAPC2, NDUFV1, RAB27A, PALB2, MAPK1IP1L, LOC124908558, VRK1, MRPS33
